# CPC001 VCAP 6H-estradiol valerate-10.0

Organism: Homo sapiens
Source: Enrichr library LINCS L1000 Chem Pert
Set type: genes differentially expressed after treatment with a drug or compound
Resource: https://clue.io/

Up-regulated or higher (22):
AASS, ABI2, AMDHD2, ATP11B, ATP2B1, BABAM2, BBIP1, C5, CASKIN2, CCDC144A, CCR1, CLN3, EPS15, ITGA2, MARS1, NOX4, NPRL3, PAN2, PARM1, PLS1, SNHG20, ZNF862

Down-regulated or lower (9):
DTNB, PTPRK, TMCO1, ACSL5, DSG2, AURKA, CASP3, AKT1, JADE2
